Organism: Homo sapiens
Source: Harmonizome dataset LINCS L1000 CMAP Signatures of Differentially Expressed Genes for Small Molecules
Set type: small molecule perturbation
Association: gene-small molecule associations by differential expression of gene following small molecule perturbation
Measurement: gene expression by L1000 assay

Increased expression (110):
EMP1 COL3A1 EGFR IGFBP7 PRG2 BEX4 ADM SST CXADR NDRG1 FGFR3 SCGB2A1 FBLN1 ZDHHC11 ENO2 SCG2 CLNS1A GPNMB SFTPA2 NELL2 ADD3 IFITM3 SDC2 LUM TTC3
RGS1 LAPTM4B SPINK5 DKK3 FOS KRT5 SLC4A4 CPA3 AAMDC CLEC2B CLC GJA1 SFN CEACAM6 TPSB2 UCHL1 IFITM1 PDE4DIP KRT13 KRT6A FOXF1 SEPTIN10 SFTPC CFB EPAS1
CHI3L1 INA CALML3 JAG1 CAST AUTS2 GADD45A RNF167 COL6A1 HLA-C C4BPA MAOA GSTA4 WNT5A TPSAB1 ALDH3A2 LAMP3 CKB UBE3B XCL1 BCL11A GADD45B SELENOP KCNJ2 CADM1
ID2 VTCN1 PAK1 GPM6B PTGS1 EXPH5 S100A9 COL1A2 RGCC ANOS1 DPYSL3 1060P11.3 TMEM45A S100A2 CYB5A ANXA4 OLFM4 STC1 INSM1 CA2 TMSB15A CSTA CYP4B1 HLA-B TRDV3
SERPINI1 HCAR3 DSP ARL4C ATF3 HPGD S100A8 CD44 MEIS2 SCGB1A1

Decreased expression (114):
- ABAT (4-aminobutyrate aminotransferase)
- ACBD3 (acyl-CoA binding domain containing 3)
- AGR2 (anterior gradient 2, protein disulphide isomerase family member)
- ALDH1A1 (aldehyde dehydrogenase 1 family member A1)
- ALG5 (ALG5 dolichyl-phosphate beta-glucosyltransferase)
- AOPEP (aminopeptidase O (putative))
- APPBP2 (amyloid beta precursor protein binding protein 2)
- ARID4B (AT-rich interaction domain 4B)
- ARL6IP1 (ARL6 interacting reticulophagy regulator 1)
- ATP1B1 (ATPase Na+/K+ transporting subunit beta 1)
- BAG3 (BAG cochaperone 3)
- BASP1 (brain abundant membrane attached signal protein 1)
- BAZ1A (bromodomain adjacent to zinc finger domain 1A)
- C2CD2 (C2 calcium dependent domain containing 2)
- CA12 (carbonic anhydrase 12)
- CCNA2 (cyclin A2)
- CCNF (cyclin F)
- CDC20 (cell division cycle 20)
- CDC25A (cell division cycle 25A)
- CDC6 (cell division cycle 6)
- COIL (coilin)
- CRK (CRK proto-oncogene, adaptor protein)
- CXCL12 (C-X-C motif chemokine ligand 12)
- DHRS2 (dehydrogenase/reductase 2)
- E2F3 (E2F transcription factor 3)
- EIF4B (eukaryotic translation initiation factor 4B)
- ELF1 (E74 like ETS transcription factor 1)
- ELOVL2 (ELOVL fatty acid elongase 2)
- ERBB2 (erb-b2 receptor tyrosine kinase 2)
- ESR1 (estrogen receptor 1)
- EZH2 (enhancer of zeste 2 polycomb repressive complex 2 subunit)
- FAM111A (FAM111 trypsin like peptidase A)
- FOXJ3 (forkhead box J3)
- GABPB1 (GA binding protein transcription factor subunit beta 1)
- GATA3 (GATA binding protein 3)
- GCH1 (GTP cyclohydrolase 1)
- GOLGA8A (golgin A8 family member A)
- GREB1 (growth regulating estrogen receptor binding 1)
- GRWD1 (glutamate rich WD repeat containing 1)
- GSPT1 (G1 to S phase transition 1)
- GTPBP4 (GTP binding protein 4)
- HNRNPD (heterogeneous nuclear ribonucleoprotein D)
- HOXC6 (homeobox C6)
- IGF1R (insulin like growth factor 1 receptor)
- IGFBP4 (insulin like growth factor binding protein 4)
- JMJD6 (jumonji domain containing 6, arginine demethylase and lysine hydroxylase)
- JPT1 (Jupiter microtubule associated homolog 1)
- KIF14 (kinesin family member 14)
- KPNA2 (karyopherin subunit alpha 2)
- KYNU (kynureninase)
- LUC7L3 (LUC7 like 3 pre-mRNA splicing factor)
- MCM10 (minichromosome maintenance 10 replication initiation factor)
- MED13 (mediator complex subunit 13)
- MGP (matrix Gla protein)
- MRPL58 (mitochondrial ribosomal protein L58)
- N4BP2L2 (NEDD4 binding protein 2 like 2)
- NET1 (neuroepithelial cell transforming 1)
- NFIB (nuclear factor I B)
- NNMT (nicotinamide N-methyltransferase)
- NOL11 (nucleolar protein 11)
- NOTCH2 (notch receptor 2)
- NPY1R (neuropeptide Y receptor Y1)
- NR2F2 (nuclear receptor subfamily 2 group F member 2)
- NRIP1 (nuclear receptor interacting protein 1)
- NUP58 (nucleoporin 58)
- NUP85 (nucleoporin 85)
- OSR2 (odd-skipped related transciption factor 2)
- PARP2 (poly(ADP-ribose) polymerase 2)
- PATZ1 (POZ/BTB and AT hook containing zinc finger 1)
- PCDH9 (protocadherin 9)
- PDS5B (PDS5 cohesin associated factor B)
- PFKP (phosphofructokinase, platelet)
- PLK1 (polo like kinase 1)
- PNN (pinin, desmosome associated protein)
- POLG2 (DNA polymerase gamma 2, accessory subunit)
- PPM1D (protein phosphatase, Mg2+/Mn2+ dependent 1D)
- PSMD12 (proteasome 26S subunit, non-ATPase 12)
- PSMG2 (proteasome assembly chaperone 2)
- PSPC1 (paraspeckle component 1)
- RAD51C (RAD51 paralog C)
- REV3L (REV3 like, DNA directed polymerase zeta catalytic subunit)
- RFC3 (replication factor C subunit 3)
- RFX5 (regulatory factor X5)
- RNF6 (ring finger protein 6)
- RPL36AL (ribosomal protein L36a like)
- RPS26 (ribosomal protein S26)
- RRS1 (regulator of ribosome synthesis 1)
- RUVBL1 (RuvB like AAA ATPase 1)
- SACS (sacsin molecular chaperone)
- SAP30BP (SAP30 binding protein)
- SFRP4 (secreted frizzled related protein 4)
- SIAH2 (siah E3 ubiquitin protein ligase 2)
- SLC12A2 (solute carrier family 12 member 2)
- SLC19A2 (solute carrier family 19 member 2)
- SLC6A14 (solute carrier family 6 member 14)
- SPDEF (SAM pointed domain containing ETS transcription factor)
- SYNCRIP (synaptotagmin binding cytoplasmic RNA interacting protein)
- TBP (TATA-box binding protein)
- TCF7L2 (transcription factor 7 like 2)
- TCN1 (transcobalamin 1)
- TEX10 (testis expressed 10)
- TFF1 (trefoil factor 1)
- TGFBR2 (transforming growth factor beta receptor 2)
- TIMM9 (translocase of inner mitochondrial membrane 9)
- TLE1 (TLE family member 1, transcriptional corepressor)
- TNFRSF10B (TNF receptor superfamily member 10b)
- TRIM37 (tripartite motif containing 37)
- TSC22D2 (TSC22 domain family member 2)
- TUBD1 (tubulin delta 1)
- USP22 (ubiquitin specific peptidase 22)
- USP3 (ubiquitin specific peptidase 3)
- WASHC4 (WASH complex subunit 4)
- XBP1 (X-box binding protein 1)
- ZMYM2 (zinc finger MYM-type containing 2)

Set: BRD-A30437061_-666_MCF7_6.0_h_10.0_um
